Set: Modulating Prevent Breast Metastasis GSE111157 1
Species: Mus musculus
Database: Enrichr library RNAseq Automatic GEO Signatures Mouse
Study: GSE111157
Set type: genes differentially expressed between conditions of a GEO RNA-seq study

Up-regulated or higher (249):
1700003F12Rik, Aaas, Abcb6, Abhd6, Acd, Agpat1, Agpat2, Akr1b8, Amd2, Apol7a, Aqp5, Arf5, Arhgef19, Arsb, Atp10a, Atp5f1d, Atp6v0c, Atxn10, B4galnt1, Bckdk, Bend3, Bspry, Btf3-ps1, C130050O18Rik, Calr3,
Cd81, Cdc34, Cdkn2b, Cdkn2d, Cep78, Chac1, Chek2, Chtf8, Cldn3, Clec12a, Cln6, Cmpk2, Cog1, Commd9, Coq4, Cptp, Crtap, Cryz, Cx3cr1, Cxcr4, Cyp51, Dad1, Dnajc30, Dph1, Dusp9,
Dyrk3, Edem2, Lbp, Emc10, Entpd6, Epha7, Erg28, Eri3, Espn, Etv5, Evi2a, Exosc9, Fadd, Fads2, Fbp2, Fcer1g, Fgl2, Fibp, Fos, Fzd6, G6pdx, Gaa, Gabpb1, Gapdh-ps16, Gba1,
Gipc1, Gja1, Gjb4, Gm10566, Gm12250, Gm19684, Gm21983, Gm5620, Gm7367, Gm7666, Gm9385, Gmppa, Gpaa1, Gpn1, Gpr108, Gpr65, Grina, Gsdme, Gss, Gstt3, H2-Ab1, H3c14, H3c8, Hcfc1r1, Hdhd3,
Hsd17b7, Ier3, Ift46, Igfals, Igkv1-110, Igsf6, Igsf9, Il17re, Ildr1, Ints9, Irx5, Itgb8, Itm2c, Kctd14, Kif5c, Kpna2rt, Lalba, Lancl1, Lars2, Leo1, Lhpp, Lmcd1, Lnx1, Lpcat2, Lsr,
Mapk6, Mcrs1, Met, Mettl1, Mfsd1, Mfsd2a, Mims2, Mlph, Mpzl2, Mroh2a, Mrpl36, Mrps12, Mtrnr2l7, Mtss1, Mup16, Mvk, Naaladl2, Nabp1, Nat8f4, Naxe, Ncf4, Nek3, Nelfe, Nrg2, Nudt1,
Nudt16l1, Nudt8, Nudt9, Oas1g, Ocstamp, Ogg1, P4ha3, Padi4, Pcyox1, Pex39, Pgap3, Pold1, Ppard, Prmt2ip, Prnd, Prrx2, Psmf1, Ptgs2, Pxylp1, Pycr2, R3hdm4, Raver1, Rgs20, Rims3, Rnf26rt,
RP23-328F3.4, Rpl30-ps8, Rpp21, Rsph3b, Rtn1, Runx2, S1pr2, Scx, Sdc4, Sdhc, Sec16b, Sema4a, Sh3bp1, Shc1, Slamf8, Slc16a2, Slc16a3, Slc25a1, Slc25a10, Slc25a11, Slc25a39, Slc29a2, Slc35h1, Slc39a1, Slc45a4,
Slc5a8, Slc5a9, Slc61a1, Slc67a2, Slpi, Spry2, Sqle, Srxn1, St3gal5, Sys1, Tbc1d7, Tbrg1, Tceanc, Tecr, Tent2-ps1, Tesk2, Them6, Thtpa, Tiam1, Tlr2, Tlr6, Tmem17, Tmem181a, Tmem192, Tmem214,
Tmem238, Tmem254, Tmem37, Tmem51, Tmem86a, Tmem97, Tmem98, Tnfsf11, Tpmt, Trim46, Trnau1ap, Trub1, Tspan31, Tspan5, Tubb4b, Txn2, Ube2m, Vangl2, Wbp2, Wdr83os, Zfand1, Zfand4, Zfp428, Zfpl1

Down-regulated or lower (250):
GM21750, Phldb1, Hes7, Lyst, Nes, Icosl, Arid3b, Dennd5b, Gm20696, Gm26992, Sec63, Rbm38, Rsad1, Tmc5, St8sia4, Rasgrp2, Acin1, Usp31, Rassf2, Stag2, Slc25a42, Dtx1, Caskin2, Gm28042, Tagln,
Itsn2, Nid1, Spag9, Marf1, Eml5, Pcf11, Rev3l, Gm9847, Klhl28, Fmnl2, Ccl28, Prkcq, Jam3, Kmt2a, Ccdc117, Ncbp3, Hspa1a, Sh2b3, Washc4, Glul, Birc2, Zfp106, Tnrc6a, Zbtb40, RP24-560O24.2,
Arid4a, Luzp1, Upf2, Usp48, Ythdc1, Sema5a, Galnt6, Numb, Bcl11b, Zfp982, Tmem278, Mphosph8, Gm12258, Clec2d, Rcsd1, Cyren, Cd79a, Cntd1, Rock2, Ebf1, Hsph1, Ogt, Recql, S1pr4, Cacna1i,
Gm10163, Ddi2, Ganc, Banp, Exd1, Socs7, Tfec, Stx17, Mga, Npr3, 9930111J21Rik2, Eif4a2, Ralgps2, Fermt2, Ints6l, Zfp868, Rapgef1, Ankrd12, Foxk1, Bach2, Gm14443, Cr2, Prkd2, Pkd2, Zfp866, Naprt,
Ttc41, Glns-ps1, Stk40, Rassf1, Msantd1, Kbtbd11, Styk1, B3gnt5, Ankrd11, Il11, Nanos1, Arap2, Ddr2, Zfp882, Grap2, Cfap210, Ubn2, Adhfe1, Enpp2, Tec, Pdpr, Gfpt2, Prdm2, Pdk4, Stard9,
Zfp180, Vgll3, Camsap2, Gm14391, Cd19, Klf7, Angptl4, Cfh, Gprasp1, L3mbtl3, Garre1, Pwwp3a, Nyx, Nsd3, Epha3, Plcxd1, Fam169b, Rev1, Clk1, Etv3, Cdadc1, Il7r, Zc3h11a, Hspb1, Ate1,
Spen, Mcam, Cdk11b, Atxn7, Golgb1, Aff3, Gimap8, Cd55, Dnah8, Stxbp5, Rgs4, Gimap4, Zfp592, Gimap9, Satb1, Gimap5, S1pr1, Dnaja1, Cnr2, Gm42715, Itga4, Adamts9, Nktr, Rnf146, Ubxn2b,
Rccd1, Synpo2, Pnisr, Itih5, RP23-313J14.7, Fam111a, Plat, Ttf1, Klhl2, Slfn5, Retnla, R3hcc1l, Dgka, Rrm2b, Gm14296, Rbm6, Ablim1, Zfp169, Rbm39, Mbd1, Ccn3, Clca3a1, Nfat5, Ssbp2, Zmym5,
Arhgef18, Rock1, Ccr7, Sacs, Cep83, Dock11, Ccl21a, Ddit3, Zfp970, Rasa2, Angptl7, Mpdz, Tmt1a3, Bdp1, Prdm11, Rbm33, Lfng, Gvin4, Rbm5, Ufl1, Strn3, Rslcan18, Cep120, Slfn3, Treml2,
Card10, Zkscan3, Gm44984, Prickle3, Zfp931, Map1b, Bmal2, Ramp3, Resf1, Snrnp48, Il9r, Snx21, Bahd1, Agtpbp1, Ift88, Zscan26, Nqo2, Rb1cc1, Caps2, Hspa1b, Bod1l, Amotl1, Gm4631, Ikbkb
